Organism: Homo sapiens
Source: Harmonizome dataset Tahoe Therapeutics Tahoe 100M Perturbation Atlas
Set type: drug perturbation
Association: gene-drug perturbation associations by differential expression of gene following drug perturbation
Measurement: gene expression by RNA-seq

Increased expression (100):
- FN1 (fibronectin 1)
- VIM (vimentin)
- GLIS3 (GLIS family zinc finger 3)
- HMGA2 (high mobility group AT-hook 2)
- ZBTB38 (zinc finger and BTB domain containing 38)
- SERPINE1 (serpin family E member 1)
- KYNU (kynureninase)
- AKAP12 (A-kinase anchoring protein 12)
- EXT1 (exostosin glycosyltransferase 1)
- LDHA (lactate dehydrogenase A)
- FTH1 (ferritin heavy chain 1)
- PLIN2 (perilipin 2)
- RNF213 (ring finger protein 213)
- HDAC9 (histone deacetylase 9)
- BICC1 (BicC family RNA binding protein 1)
- COL6A3 (collagen type VI alpha 3 chain)
- C3 (complement C3)
- SMAD3 (SMAD family member 3)
- ZMYND8 (zinc finger MYND-type containing 8)
- NR3C1 (nuclear receptor subfamily 3 group C member 1)
- VEGFA (vascular endothelial growth factor A)
- NHS (NHS actin remodeling regulator)
- ATP2B1 (ATPase plasma membrane Ca2+ transporting 1)
- EDIL3 (EGF like and discoidin domains 3)
- ITGA2 (integrin subunit alpha 2)
- PABPC1 (poly(A) binding protein cytoplasmic 1)
- IGFBP3 (insulin like growth factor binding protein 3)
- VCAN (versican)
- HLA-A (major histocompatibility complex, class I, A)
- P4HA2 (prolyl 4-hydroxylase subunit alpha 2)
- RND3 (Rho family GTPase 3)
- PALM2AKAP2 (PALM2 and AKAP2 fusion)
- STC1 (stanniocalcin 1)
- BASP1 (brain abundant membrane attached signal protein 1)
- EIF2AK2 (eukaryotic translation initiation factor 2 alpha kinase 2)
- PGK1 (phosphoglycerate kinase 1)
- TFPI (tissue factor pathway inhibitor)
- INHBA (inhibin subunit beta A)
- ZNF608 (zinc finger protein 608)
- SFTPA2 (surfactant protein A2)
- FBXO32 (F-box protein 32)
- NRP1 (neuropilin 1)
- ABL2 (ABL proto-oncogene 2, non-receptor tyrosine kinase)
- UGCG (UDP-glucose ceramide glucosyltransferase)
- TGM2 (transglutaminase 2)
- ADM (adrenomedullin)
- CTSB (cathepsin B)
- BTG1 (BTG anti-proliferation factor 1)
- AGTPBP1 (ATP/GTP binding carboxypeptidase 1)
- DCBLD1 (discoidin, CUB and LCCL domain containing 1)
- ANKS1B (ankyrin repeat and sterile alpha motif domain containing 1B)
- MBNL1 (muscleblind like splicing regulator 1)
- TBC1D8 (TBC1 domain family member 8)
- PMP22 (peripheral myelin protein 22)
- GFPT2 (glutamine--fructose-6-phosphate transaminase 2)
- HLA-E (major histocompatibility complex, class I, E)
- SH3BP4 (SH3 domain binding protein 4)
- CAMK1D (calcium/calmodulin dependent protein kinase ID)
- TANC2 (tetratricopeptide repeat, ankyrin repeat and coiled-coil containing 2)
- PITPNC1 (phosphatidylinositol transfer protein cytoplasmic 1)
- EHBP1 (EH domain binding protein 1)
- TUBB (tubulin beta class I)
- KSR1 (kinase suppressor of ras 1)
- OAS2 (2'-5'-oligoadenylate synthetase 2)
- EPAS1 (endothelial PAS domain protein 1)
- PPFIBP1 (PPFIB scaffold protein 1)
- LAMC1 (laminin subunit gamma 1)
- SCD (stearoyl-CoA desaturase)
- IL6ST (interleukin 6 cytokine family signal transducer)
- NTN4 (netrin 4)
- IRAK2 (interleukin 1 receptor associated kinase 2)
- EFNA5 (ephrin A5)
- CEP250 (centrosomal protein 250)
- ATP2B4 (ATPase plasma membrane Ca2+ transporting 4)
- SEPTIN9 (septin 9)
- SIPA1L1 (signal induced proliferation associated 1 like 1)
- DTX3L (deltex E3 ubiquitin ligase 3L)
- CITED2 (Cbp/p300 interacting transactivator with ED-rich tail 2)
- IGFN1 (immunoglobulin like and fibronectin type III domain containing 1)
- CXCL8 (C-X-C motif chemokine ligand 8)
- ZFP36L1 (ZFP36 like 1 zinc finger CCCH-type)
- HS2ST1 (heparan sulfate 2-O-sulfotransferase 1)
- ABCA1 (ATP binding cassette subfamily A member 1)
- TMEM164 (transmembrane protein 164)
- FLNA (filamin A)
- CLMP (CXADR like cell adhesion molecule)
- CDK17 (cyclin dependent kinase 17)
- PMEPA1 (prostate transmembrane protein, androgen induced 1)
- ANGPTL4 (angiopoietin like 4)
- DIAPH3 (diaphanous related formin 3)
- ITGA3 (integrin subunit alpha 3)
- ATXN1 (ataxin 1)
- RPS4X (ribosomal protein S4 X-linked)
- FHIT (fragile histidine triad diadenosine triphosphatase)
- SGK1 (serum/glucocorticoid regulated kinase 1)
- ARID5B (AT-rich interaction domain 5B)
- FLNB (filamin B)
- RASAL2 (RAS protein activator like 2)
- IFIT1 (interferon induced protein with tetratricopeptide repeats 1)
- LOX (lysyl oxidase)

Decreased expression (100):
KCNMA1, FRMD4A, MYH9, TMSB10, PDE10A, GAPDH, UBC, HSP90AB1, TRIO, RPS27A, CADM1, AHNAK, ITGB1, NAV2, RPL23, ZNF292, EEF2, FRMPD4, GBE1, ENO1, HSP90B1, GRIN2A, NPM1, UBE2E2, HSPA5,
RTN4, HNRNPA2B1, COL1A1, MT2A, IER3, GOLGA4, AKT3, RBM39, RPLP2, EEF1A1, TMEM132D, PTMA, MYOF, CDH13, DST, NAP1L1, AFF3, RPS12, PCBP2, POTEF, MAGI2, VMP1, ANKRD12, ANXA2, ELL2,
ARF4, NT5C2, KDM3A, SLC8A1, PTEN, GOLGB1, OGA, NABP1, PTPRK, SDK1, RPS24, FNDC3B, QKI, RPL26, LCORL, ZFAND3, AFF4, IARS1, AFDN, SPDYA, SPAG9, CALU, GLS2, RPLP1, RPL37A,
MAPK8, CTNNA1, ZFC3H1, MORF4L2, HNRNPC, POLR2A, ARL6IP1, COG5, AGAP1, RYBP, CSNK1A1, HMGB2, TTC3, ZNF207, MYL6, CALM2, IL1RAPL1, RPS8, CDYL, TOP2A, CNNM2, UBA6, CANX, HSPA9, RPL35A

Gene set: Olanzapine_SNU-423
Olanzapine perturbation in SNU-423 cell line (Tahoe Therapeutics)
